Gene list: CPC010 VCAP 24H-BRD-K69676861-10.0
Species: Homo sapiens
Database: Enrichr library LINCS L1000 Chem Pert
Set type: genes differentially expressed after treatment with a drug or compound
Resource: https://clue.io/

Up-regulated or higher (17):
ALDOB, ALG12, ARL6IP4, ATP5PF, B9D2, BBS4, BNC2, CCND2, CELSR3, COPS8, CRYGC, EI24, ILRUN, NFIB, ODR4, P4HA2, RASA1

Down-regulated or lower (31):
AKR7A3, AKT1, ALMS1, AMZ2, ATN1, BUB1, CPSF7, CRBN, CREB1, CUL9, DBI, EPS8L2, ESR1, FBP2, FUBP1, G6PC2, GPATCH1, HNF4A, IL17RC, INTS9, KLHL27, KRT31, LMO4, NR0B1, NR0B2,
NR2E3, NUDT7, NUP133, SPICE1, TAPBPL, ZWILCH
